Organism: Homo sapiens
Source: Enrichr library LINCS L1000 Chem Pert
Set type: genes differentially expressed after treatment with a drug or compound
Resource: https://clue.io/

Up-regulated or higher (69):
ABCA1, ADCY2, ADH5, ADSL, AGRN, AKT1, ALG8, APC2, APOE, ARFGEF1, ARG2, ARHGAP19, ARHGAP22, ARHGAP35, ARHGEF3, ATP1A1, ATP6V0A1, AURKA, B9D2, BIRC2, C19orf53, CCDC144A, CCDC7, CDC23, CDKN2D,
CEP72, CEP76, CETN1, CPD, DCAF11, ERG, FAIM, FBXL12, FGF14, FLJ42627, FOXRED2, GAP43, GHR, GRN, GTF2H3, HCRT, HLF, ICA1, IER3IP1, IL22RA1, IL27RA, ITFG2, ITGB4, KIF5C, NKAPD1,
NOSIP, PAX4, PKP3, PLCE1, PLS1, POLE2, PTK2B, PTPN21, PTPRF, RAP1GAP, RECK, RHOV, RNH1, SGF29, STIMATE, STX1A, SYNGR3, TCP11L1, UBE2C

Down-regulated or lower (23):
IL21R ZNF862 BEX4 HSPH1 DAXX ATP6V1D CEBPB MROH9 OR10J1 MELK ZNF783 PRL BNC2 ZNF79 ISG20L2 ZNF586 ZNHIT2 APPBP2 ARHGAP25 ZNHIT6 AMDHD2 EGFR ATP5MG

Gene set: CPC009 A375 6H-BRD-K95138506-10.0
